# Meloxicam_NCI-H460

Organism: Homo sapiens
Source: Harmonizome dataset Tahoe Therapeutics Tahoe 100M Perturbation Atlas
Set type: drug perturbation
Association: gene-drug perturbation associations by differential expression of gene following drug perturbation
Measurement: gene expression by RNA-seq

Meloxicam perturbation in NCI-H460 cell line (Tahoe Therapeutics)

Increased expression (100):
- CDH11 (cadherin 11)
- GDA (guanine deaminase)
- TXNRD1 (thioredoxin reductase 1)
- GRAMD1B (GRAM domain containing 1B)
- NEK7 (NIMA related kinase 7)
- KYNU (kynureninase)
- ASPH (aspartate beta-hydroxylase)
- DST (dystonin)
- SAMD4A (sterile alpha motif domain containing 4A)
- CRIM1 (cysteine rich transmembrane BMP regulator 1)
- EFNA5 (ephrin A5)
- TRIO (trio Rho guanine nucleotide exchange factor)
- PTEN (phosphatase and tensin homolog)
- SFPQ (splicing factor proline and glutamine rich)
- MDM2 (MDM2 proto-oncogene)
- TGFBR1 (transforming growth factor beta receptor 1)
- SLC7A11 (solute carrier family 7 member 11)
- INTS6 (integrator complex subunit 6)
- VCL (vinculin)
- TNPO1 (transportin 1)
- ENAH (ENAH actin regulator)
- HNRNPH1 (heterogeneous nuclear ribonucleoprotein H1)
- ARHGAP29 (Rho GTPase activating protein 29)
- GPRC5A (G protein-coupled receptor class C group 5 member A)
- RPL3 (ribosomal protein L3)
- MED13L (mediator complex subunit 13L)
- MCTP1 (multiple C2 and transmembrane domain containing 1)
- HNRNPA2B1 (heterogeneous nuclear ribonucleoprotein A2/B1)
- SRGAP1 (SLIT-ROBO Rho GTPase activating protein 1)
- HUWE1 (HECT, UBA and WWE domain containing E3 ubiquitin protein ligase 1)
- SPOCK1 (SPARC (osteonectin), cwcv and kazal like domains proteoglycan 1)
- ANKRD17 (ankyrin repeat domain 17)
- AP1S3 (adaptor related protein complex 1 subunit sigma 3)
- PLEC (plectin)
- VPS13B (vacuolar protein sorting 13 homolog B)
- ZSWIM6 (zinc finger SWIM-type containing 6)
- ASPM (assembly factor for spindle microtubules)
- BCAR3 (BCAR3 adaptor protein, NSP family member)
- PLCB4 (phospholipase C beta 4)
- HDAC4 (histone deacetylase 4)
- PTK2 (protein tyrosine kinase 2)
- SETX (senataxin)
- GPHN (gephyrin)
- METTL15 (methyltransferase 15, mitochondrial 12S rRNA N4-cytidine)
- TBC1D5 (TBC1 domain family member 5)
- MAN2A1 (mannosidase alpha class 2A member 1)
- CARD16 (caspase recruitment domain family member 16)
- ATAD2B (ATPase family AAA domain containing 2B)
- LPGAT1 (lysophosphatidylglycerol acyltransferase 1)
- PAWR (pro-apoptotic WT1 regulator)
- EXOC4 (exocyst complex component 4)
- TUSC3 (tumor suppressor candidate 3)
- EXOC6B (exocyst complex component 6B)
- CTSC (cathepsin C)
- RAPGEF6 (Rap guanine nucleotide exchange factor 6)
- NABP1 (nucleic acid binding protein 1)
- WDR43 (WD repeat domain 43)
- HSP90AB1 (heat shock protein 90 alpha family class B member 1)
- PKP4 (plakophilin 4)
- SELENOI (selenoprotein I)
- PUM2 (pumilio RNA binding family member 2)
- FLRT2 (fibronectin leucine rich transmembrane protein 2)
- TRIP12 (thyroid hormone receptor interactor 12)
- CMSS1 (cms1 ribosomal small subunit homolog)
- PCNX2 (pecanex 2)
- IPO7 (importin 7)
- CAMKMT (calmodulin-lysine N-methyltransferase)
- PHF14 (PHD finger protein 14)
- STRN3 (striatin 3)
- TAF1 (TATA-box binding protein associated factor 1)
- CAMSAP2 (calmodulin regulated spectrin associated protein family member 2)
- MED13 (mediator complex subunit 13)
- PTPRG (protein tyrosine phosphatase receptor type G)
- STAU2 (staufen double-stranded RNA binding protein 2)
- RFX3 (regulatory factor X3)
- ZNF207 (zinc finger protein 207)
- ARHGEF11 (Rho guanine nucleotide exchange factor 11)
- CCDC138 (coiled-coil domain containing 138)
- SMURF2 (SMAD specific E3 ubiquitin protein ligase 2)
- ZCCHC7 (zinc finger CCHC-type containing 7)
- GLCCI1 (glucocorticoid induced 1)
- LRBA (LPS responsive beige-like anchor protein)
- IMMP2L (inner mitochondrial membrane peptidase subunit 2)
- EVI5 (ecotropic viral integration site 5)
- MAML3 (mastermind like transcriptional coactivator 3)
- RBFOX2 (RNA binding fox-1 homolog 2)
- TEAD1 (TEA domain transcription factor 1)
- MNAT1 (MNAT1 component of CDK activating kinase)
- CSTF3 (cleavage stimulation factor subunit 3)
- PSPC1 (paraspeckle component 1)
- FBXL17 (F-box and leucine rich repeat protein 17)
- RAB3B (RAB3B, member RAS oncogene family)
- CFLAR (CASP8 and FADD like apoptosis regulator)
- NCKAP1 (NCK associated protein 1)
- YWHAQ (tyrosine 3-monooxygenase/tryptophan 5-monooxygenase activation protein theta)
- CRK (CRK proto-oncogene, adaptor protein)
- KIFC3 (kinesin family member C3)
- FANCL (FA complementation group L)
- SDCCAG8 (SHH signaling and ciliogenesis regulator SDCCAG8)
- MEMO1 (mediator of cell motility 1)

Decreased expression (100):
FN1, CD55, HSP90B1, PDE4D, VIM, GAPDH, TMSB10, NAMPT, PDE3A, FTL, CYP1B1, IGFBP3, SEMA3A, BASP1, FNDC3A, SPAG9, ZC3HAV1, RASSF8, CANX, ESYT2, S100A6, RPS6, NALF1, TNFAIP3, PM20D1,
GNAS, P3H2, DGKD, SOX4, COL5A2, PLCB1, DPP10, STC1, RPLP1, ELL2, TPT1, CXCL8, RGS2, PGK1, MAP7, WARS1, SLC2A3, MYOF, B2M, ENO1, HILPDA, LRRFIP1, LSAMP, HSPA5, ERO1A,
OASL, FTH1, DDIT4, PITPNC1, NAP1L1, CDH13, WSB1, PDGFA, PTMA, ERC2, CNOT2, P4HB, NDRG1, TM4SF1, NCOA7, PTPRM, RPL26, PDIA3, RPLP0, FAM13A, RPS3, INHBA, SLC16A6, IFIT3, BZW1,
MXI1, LMAN1, PTPN12, MT2A, KMT2E, YBX3, IFIH1, TENM3, RPL12, NUCKS1, KMT2C, SERPINE2, SEMA3D, SLC44A1, P4HA1, HSPD1, TFPI2, IER3, EGR1, IL6, NR4A2, LDHA, TMSB4X, PJA2, RPL19
